Organism: Homo sapiens
Source: Enrichr library RummaGEO DrugPerturbations 2025
Set type: genes differentially expressed after treatment with a drug or compound
Resource: https://rummageo.com/

Up-regulated or higher (1262):
AADAC ABCA2 ABCB7 ABCB9 ABCD1 ABLIM3 ACAA2 ACACB ACAD10 ACCS ACOX3 ACSS1 ACTMAP ACTR8 ACVR2B ADAM11 ADAMTS10 ADAMTS12 ADAMTS13 ADAMTS14 ADAMTS15 ADAMTS8 ADAMTSL2 ADAMTSL4 ADAT2
ADGRB2 ADGRE2 ADGRE5 ADGRL1 ADGRL4 ADORA1 ADRA1D AGMAT AIFM1 AJM1 AK2 AK5 AK8 AKR1E2 ALDH1B1 ALDH7A1 ALG13 ALOX5AP ALPK2 ALX4 AMIGO1 AMOT AMPD2 ANAPC2 ANAPC7
ANGPT4 ANGPTL4 ANKH ANKLE1 ANKRD13B ANKRD18A ANKRD18B ANO7 ANPEP ANXA10 AOC3 AOPEP APBB1 APCDD1L APLN APOC1 APOE AQP3 ARAF AREG ARFIP2 ARHGAP33 ARHGAP39 ARHGEF39 ARID3A
ARL9 ARMC9 ARNT2 ARRDC2 AS3MT ASB5 ASIC1 ASPNAT ASTL ASTN1 ASTN2 ATAD3C ATF7IP2 ATG16L2 ATG9B ATP13A2 ATP1A3 ATP2B4 ATP5F1A ATP6V0A4 ATRNL1 ATXN7L2 AWAT2 AZIN2 B3GALT9
B3GAT1 B4GALNT1 B4GALNT3 B4GALNT4 B4GALT2 BCHE BCKDHA BCL11B BCL3 BDKRB2 BEGAIN BEND5 BEST3 BHLHE41 BICRA BIRC7 BMERB1 BMP1 BMP7 BMP8B BNIP3 BRD3OS BRD9 BRINP1 BRIX1
BRME1 BRSK1 BRSK2 C10orf67 C10orf90 C11orf71 C1QL1 C1QTNF1 C1QTNF7 C1S C20orf96 C21orf58 C2CD2 C2CD2L C3orf80 C4A C4B C6orf163 C9orf40 C9orf43 C9orf85 CA12 CA9 CABLES1 CACNA1H
CACNA2D1 CACNA2D3 CACNA2D4 CACNG6 CADM1 CAMK2B CAMKV CARD9 CAST CBARP CBX2 CCDC102B CCDC152 CCDC17 CCDC181 CCDC3 CCDC40 CCDC78 CCDC80 CCNO CD163L1 CD247 CD276 CD3D CD74
CDC25A CDC25B CDCA7L CDCP1 CDH6 CDIP1 CDK11A CDK18 CDK20 CDKL4 CDKN2A CDKN2B CEACAM18 CENPH CENPP CENPV CEP72 CERCAM CERS4 CFAP157 CFAP263 CFAP61 CFI CFTR CHAF1B
CHD3 CHDH CHI3L1 CHL1 CHRM3 CHRNA5 CHRNA9 CHST1 CHST14 CHST7 CILP2 CIMIP2C CISH CLASP1 CLCN2 CLDN10 CLDN2 CLPTM1L CLUH CMBL CMKLR1 CMTM3 CNDP2 CNIH3 CNKSR3
CNNM1 CNOT10 CNTN5 CNTNAP1 COBL COL12A1 COL14A1 COL1A1 COL24A1 COL27A1 COL3A1 COL4A6 COL5A2 COL5A3 COL6A1 COL7A1 COLEC10 COLGALT1 COPS3 COQ8A CORIN COX15 CPA1 CPA4 CPNE7
CPOX CPT2 CPXM2 CPZ CRACR2A CRB2 CREB3L1 CREB3L3 CREB5 CRISP3 CRLS1 CRMP1 CRTC1 CSF1 CSGALNACT1 CST4 CST7 CTDP1 CTHRC1 CTIF CTNNA3 CX3CL1 CXCL16 CXXC5 CYGB
CYP2R1 CYP4V2 CYSLTR2 CYTH4 DACT2 DAW1 DBN1 DBNDD1 DCAF4L1 DCAF8L2 DCDC2 DCLK2 DCN DDC DDI1 DDO DDX18 DDX51 DEAF1 DEMA1 DENND1A DENND6A DEPDC7 DEPTOR DERL3
DHCR24 DHODH DHX30 DHX34 DHX37 DIO2 DIPK1B DIRAS3 DKK3 DLC1 DLL3 DLX4 DMAC2 DMBT1 DMPK DNAAF11 DNAJB12 DNAJC12 DNAJC22 DNAJC25-GNG10 DNALI1 DND1 DNM1 DNMT3L DOC2A
DOT1L DPEP2 DPH2 DPH5 DPH6 DPP10 DPYSL3 DRC4 DRD1 DROSHA DSEL DUSP12 DUSP2 DUSP9 DYM EBF3 EBF4 EDARADD EDC4 EEF1A2 EFEMP2 EFNA5 EFTUD2 EGLN3 EGR1
EGR3 EGR4 EID3 ELFN2 ELOVL2 ELP2 EMID1 EN1 ENTR1 EPDR1 EPHA10 EPHA5 EPHB6 EPOP ERCC2 ERICH5 ERVMER34-1 EVA1C EVC EVC2 EVL EXOSC2 EXOSC6 F2RL2 F2RL3
F8A2 F8A3 FAAP24 FAM117B FAM120C FAM133A FAM20A FAM216A FAM221A FAM78B FAM81A FAM9B FASN FBF1 FBN3 FBRSL1 FBXL13 FBXL16 FBXL8 FBXO17 FBXO32 FBXO46 FCHO1 FDCSP FGF10
FHL5 FHOD1 FIBIN FKBP10 FLNC FLT3 FOS FOSB FOXA3 FOXC2 FOXL2 FOXO4 FOXO6 FOXP1 FOXRED2 FRAT1 FRAT2 FSD1 FUOM FXN GAA GABRG2 GAGE2A GALNT14 GALNT18
GALNT6 GALP GAP43 GAREM2 GAS7 GASK1B GATA4 GATA6 GATD1 GCNT1 GFI1 GFOD2 GFRA3 GGT7 GIGYF1 GJA1 GJA3 GKAP1 GKN1 GLB1L2 GLDN GLMN GLP2R GLT8D1 GNG10
GNG2 GNG4 GNL2 GNL3 GNPDA1 GOLGA7B GOLGA8S GOLM1 GOT2 GPC1 GPC2 GPR15 GPR157 GPR88 GPSM1 GPT GRAMD1A GREB1 GREM1 GRIA1 GRIK4 GRIK5 GRK3 GRPR GSTM1
GSTM4 GSTT1 GTPBP3 GXYLT2 GYG2 H2AP H3C7 HAAO HAS2 HAUS5 HBE1 HCN1 HDAC5 HDAC8 HDHD2 HEMK1 HES7 HILPDA HINFP HIP1R HLA-DMB HLA-DPA1 HLA-DQB2 HLA-DRB5 HLX
HMGN5 HNMT HOXA1 HOXA10 HOXA3 HOXA7 HOXA9 HOXB4 HOXB6 HOXB9 HOXC4 HOXC8 HPCAL1 HPD HPDL HPN HPSE HSD11B2 HSF4 HSPB3 HSPB8 HTN3 HTR2B HTR7 HTRA3
HUS1B HYAL3 ICAM1 ICAM4 ICAM5 ICOSLG IFRD2 IGFBP2 IGFBP5 IGFBP7 IGFBPL1 IGSF1 IGSF9 IL17D IL27RA ILDR2 IMPDH1 ING5 INPP5J INSM1 INSR INTS1 IP6K2 IQCC IRGQ
IRX3 IRX5 ISCA1 ITGA11 ITGA5 ITGA7 ITGB5 ITIH4 ITPRIPL1 JAK3 JAZF1 JCAD KAT2A KATNAL2 KATNB1 KCNAB2 KCNH2 KCNH4 KCNMA1 KCNQ1 KCNQ2 KDM6B KDR KIF12 KIF19
KIF5C KIFC3 KIRREL2 KIRREL3 KIZ KLF17 KLF9 KLRC2 KLRK1 KRABD3 L3MBTL2 LACTBL1 LAIR1 LAIR2 LAMP5 LANCL2 LAPTM4B LARGE1 LARGE2 LAS1L LBHD2 LCNL1 LDB2 LDHA LETM1
LGALS12 LGSN LHX2 LHX6 LIAS LIAT1 LMCD1 LOC102724023 LOC102724560 LORICRIN LPAR3 LPCAT1 LRFN1 LRFN3 LRGUK LRMDA LRP3 LRRC14 LRRC19 LRRC20 LRRC56 LRRC8E LSP1 LTBP1 LTBP3
LUZP2 LYNX1 LYPD6B LZTS3 M1AP MAFK MAG MAGEB17 MAGED4 MAGED4B MAGEH1 MAGI1 MAMDC4 MAN2C1 MANEAL MAOA MAP2K7 MAP3K10 MAP3K7CL MAP6 MAP7D2 MAPK15 MAPKAP1 MAPKAPK3 MAPT
MARCHF3 MARCKSL1 MAST3 MATN2 MB MC2R MCOLN2 MEGF10 MEGF8 MEIS3 MEN1 MEST MEX3A MFSD2A MGARP MGP MIGA2 MINDY4 MKRN3 MLC1 MLIP MLKL MLLT1 MLLT11 MLLT3
MLXIP MLXIPL MMACHC MOCOS MPP2 MPV17L MRC2 MRGPRD MROH1 MRPS27 MRRF MSI1 MSI2 MTMR10 MTURN MUC5AC MXI1 MXRA7 MYBBP1A MYBPH MYC MYH3 MYOM1 MYOM3 MYOT
MYRF NAA80 NAAA NACAD NACC1 NAT16 NAT8 NBEAL2 NBPF6 NCAM1 NCKIPSD NCS1 NDP NDRG4 NEIL1 NEK6 NETO2 NEURL4 NEUROD2 NFATC1 NFATC2 NFIX NFRKB NHSL2 NICN1
NISCH NKD2 NLGN2 NLRP11 NME5 NOP56 NOP58 NOPCHAP1 NOVA1 NOX3 NPAS1 NPIPA3 NPPB NPR1 NPW NR1D1 NR1H4 NR4A1 NR5A1 NR6A1 NRARP NREP NRG2 NRG4 NRIP3
NRSN2 NSMF NSUN4 NT5DC2 NT5DC3 NTF3 NTNG2 NTS NUDT11 NUDT19 NUP210 NUP210L NUP214 NXPE4 OAF ODAM ODF2 OLFM1 OLFML2A OLFML2B OLR1 OMA1 OR2AG2 OR2T8 OR51B4
OR51B5 OR5P3 OSBPL7 OSR1 OTUB2 P2RX5 P2RY8 P3H1 P3H2 P4HA1 P4HA2 P4HA3 PACS1 PAEP PALD1 PALMD PALS2 PANX2 PARD6G PARP16 PARS2 PARVG PAX9 PCDHA4 PCED1A
PCED1B PCOLCE2 PCSK2 PCYOX1L PDE12 PDE1A PDE3B PDE4A PDF PDGFRA PDK3 PDLIM1 PDLIM4 PEBP1 PF4 PFKFB4 PGAP1 PGAP2 PGGHG PGLYRP3 PHC2 PHETA1 PHF21B PIAS2 PID1
PIM2 PKDCC PLAAT5 PLCB1 PLD6 PLEKHA4 PLEKHG4 PLIN4 PLOD1 PLP1 PLP2 PLPP4 PLTP PLXDC2 PLXNA3 PLXNB1 PM20D1 PNCK PODXL2 POLR1E POLR3G POMT2 PON3 POPDC1 POSTN
PPFIA4 PPIF PPP1R14A PPP1R1C PPP1R3C PPP3CA PPRC1 PRDM15 PRDM5 PRELID3A PRICKLE2 PRICKLE3 PRKCD PRMT2IP PRND PROCR PROM1 PRPF38A PRPF4 PRPS1L1 PRRT2 PRSS2 PRSS21 PRSS3 PRSS58
PRUNE2 PSAPL1 PSAT1 PSMF1 PTGER2 PTGFRN PTGIS PTGR2 PTGR3 PTGS1 PTPN20 PTPN23 PTPN7 PUS3 PVR PYGL PYROXD2 QPCT QPCTL QPRT RAB11FIP3 RAB27A RAB33A RAB36 RAB3A
RAB40AL RAB43 RAB6B RAB7B RAB9B RABEPK RAP1GAP RAPGEF4 RASD2 RASGRF2 RASL10B RASL11B RBFA RBM15 RBM20 RBM3 RBM38 RBM6 RBPJ RBPMS2 RCN3 RCOR2 REPS2 RERG RFLNA
RFLNB RFT1 RFX1 RFX2 RGS1 RGS16 RGS2 RHBG RIBC2 RIMBP3C RIMKLA RIN3 RINL RIPOR1 RIPOR3 RIPPLY1 RNASEH2A RNF157 RNF220 RNF24 RNF43 RORA RORB RPE65 RPL9
RPS6KA6 RPUSD4 RRAD RRAGD RRP12 RTN4RL2 RUNX3 S1PR2 SAMD3 SAPCD2 SARDH SBSPON SCAP SCARA3 SCARB1 SCLY SCN10A SCN5A SCRIB SCUBE1 SDHA SDK1 SELENON SELPLG SEMA3B
SEMA3G SEMA5A SEMA6B SEPSECS SEPTIN6 SERP2 SERPINA6 SERPINF1 SETD4 SEZ6L2 SFRP4 SFRP5 SFTPA2 SFXN3 SGK1 SGSM2 SH3TC1 SHISAL1 SIAE SIX2 SIX3 SLC12A7 SLC12A8 SLC16A10 SLC17A9
SLC19A1 SLC19A3 SLC1A7 SLC22A23 SLC24A3 SLC25A14 SLC25A22 SLC25A25 SLC25A38 SLC25A53 SLC26A4 SLC26A6 SLC27A2 SLC28A3 SLC29A2 SLC29A4 SLC2A2 SLC37A4 SLC38A5 SLC43A2 SLC43A3 SLC45A1 SLC4A2 SLC6A20 SLC6A8
SLC9A1 SLC9A5 SMAP2 SMARCA4 SMIM29 SMIM3 SMIM31 SMIM44 SMKR1 SMOX SMPD3 SMPDL3B SMTNL2 SNAI1 SNAPC4 SNTB1 SORCS2 SOX12 SOX8 SPA17 SPACA9 SPANXA2 SPARC SPATA16 SPATA4
SPIN2A SPOCK1 SPTB SRC SRCIN1 SRGN SRPX SSTR1 ST18 ST3GAL5 ST3GAL6 ST6GALNAC6 STEAP3 STK11IP STK32B STK4 STK40 STOM STRA6 SUMF1 SUPV3L1 SYBU SYCP2 SYN1 SYT12
SYTL5 TAC4 TAMM41 TARS3 TAS2R1 TATDN2 TBC1D13 TBC1D20 TBC1D24 TBC1D3D TBKBP1 TBL1X TBX15 TBX18 TBX2 TBX3 TCF7L2 TCOF1 TENM2 TENT5C TERT TEX101 TEX12 TFAP2E TFF3
TFPI TFR2 TGFB1 TGFBR1 TGIF2 THOC1 THY1 TIGD1 TIMM21 TK2 TKT TLCD3B TLE3 TM4SF4 TMEM120B TMEM131L TMEM132A TMEM132D TMEM156 TMEM158 TMEM179 TMEM184A TMEM200A TMEM201 TMEM229B
TMEM44 TMEM51 TMEM59L TMEM63C TMEM94 TMEM98 TMOD1 TMPRSS2 TMSB15C TMT1B TNFRSF19 TNFRSF1B TNFSF11 TNFSF18 TNFSF4 TNN TNNC1 TNPO2 TPCN1 TPM2 TPPP3 TPST2 TRIB1 TRIM59 TRIM66
TRIT1 TRMT44 TRPM2 TRPV2 TRPV4 TRPV6 TSEN2 TSHZ2 TSHZ3 TSLP TSNARE1 TSPAN7 TSPAN8 TSPYL2 TSR2 TTC28 TTC39C TUBB4A TWNK TYRP1 TYSND1 UBA1 UBE2D4 UBE2K UCHL1
UCN2 UGT1A4 UGT1A6 ULBP3 ULK1 ULK4 UNC13D URI1 USB1 USP19 USP2 USP20 USP44 UST UTP14A UTS2 UTS2B UVSSA VASH1 VCAM1 VCF2 VGF VHL VPS33B VSX1
VWA1 VWA5A VWDE WARS2 WBP2NL WDR5 WDR73 WDR77 WDR81 WDR90 WLS WNK2 WNT10B WNT5A WSCD1 WT1 WWC3 XKR6 XYLB YJEFN3 ZAN ZBTB47 ZC3H3 ZCCHC18 ZCCHC3
ZDHHC1 ZDHHC11 ZER1 ZFP92 ZFYVE27 ZFYVE28 ZKSCAN7 ZMAT4 ZMIZ2 ZMYND15 ZNF121 ZNF195 ZNF202 ZNF257 ZNF276 ZNF343 ZNF385D ZNF43 ZNF486 ZNF503 ZNF516 ZNF541 ZNF557 ZNF563 ZNF589
ZNF660 ZNF671 ZNF677 ZNF682 ZNF704 ZNF85 ZNF883 ZNF90 ZNG1A ZNRF1 ZSCAN2 ZSCAN5A

Down-regulated or lower (737):
ANXA3, CALCRL, CHMP4C, SLURP2, ZBTB7C, SOWAHB, CHEK2, KRT81, NRG1, PYCARD, CDSN, CRACDL, ARK2C, CDC50B, AUTS2, MBNL3, CXCL12, VGLL1, SPINT2, KCNG1, CSF2RA, HLA-E, FGFR2, INTS6L, LRATD1,
ECSCR, C1orf116, NT5E, NTRK1, HOOK1, OAS1, SLC48A1, FAM43A, SUSD2, RAB38, PHACTR3, ARPC2, IL18R1, LUM, SPON1, PDE9A, CDH11, MUC16, INAVA, DMD, PRR15, NRCAM, ILDR1, NKX6-3, TMEM92,
CYB5R2, MAPK13, CSRP1, DSCAML1, ISL1, SACK1A, CNRIP1, TRAM1L1, UNC5B, CHST4, SAMHD1, LBX1, CSPG4, GRHL3, SPRR3, HSPA1B, SYNDIG1, CADM2, KRT6B, ARHGDIB, LRRC75A, SPRR1B, PLSCR1, GDF15, LYPD3,
PCK2, SECTM1, MST1R, GPSM3, TMEM132B, CCL5, CYP4B1, LETM2, SLC22A15, HEY1, RASGRF1, HSH2D, SCEL, MSX2, BCAT1, UPK3B, TSTD1, KANK4, FADS2, SAA2, CYP24A1, PCSK1N, MILR1, ZNF549, CORO2A,
GCNT2, MUC20, STXBP6, PCDH1, GPRIN2, GPR87, HERC6, PSCA, PPT2, S1PR1, CLIC5, SPOCK3, TMEM139, CYP4F12, COL4A1, LNX1, SYT15B, MCF2L, B3GALT4, SEC14L2, ETV7, PPARGC1A, TDP2, TRIM39, PPP1R16B,
PRDM8, USP18, TIMP3, P2RY1, SPDEF, GPR153, SHOX2, ARHGAP20, KIF6, MYO7B, SDCBP2, IL20RA, GJB4, LRRC61, COL6A2, TBX20, ROBO1, AP1M2, EML1, ESM1, CCDC90B, SLCO1B3, PCSK9, CD4, KRT6A,
OASL, PTTG1IP, DSC3, TNFSF13B, ZNF582, RAPGEF3, ADH1C, ITM2A, TRIM40, CGB5, ADAM23, MMP2, HS3ST1, PCDHGA10, DAPP1, CDYL2, CADPS2, ICAM2, DPF3, ITGB6, BPI, SYNE1, BMPR1B, NAP1L2, ICA1,
TSPAN1, CDC42EP4, ZNF185, ERBB3, B3GNT3, SESN3, FXYD6-FXYD2, SESN2, TEX30, ZNF488, PTPRS, DDAH2, SNAI2, CORO1A, SLC16A14, SCNN1A, CD96, PELI2, ABHD16A, S100P, C6orf62, BARX2, RIMKLB, TMC5, TRIM29,
IFIT3, LAMP3, MAP3K8, GRTP1, RBBP8NL, OR4C6, ELF3, CA2, RIPK3, FXYD3, ADRB2, PRR29, TMEM169, AFAP1L1, ZNF311, BIK, HHLA1, FGF21, PCDHGA7, IER5, ANO1, CDH5, FAM25G, ACTR3C, RGS22,
SLC22A3, SLC7A7, AADAT, GJA5, CABYR, WNT7A, HKDC1, PLA2G7, LIMS2, OVOL1, SULT1C4, CEACAM6, ZNF502, MEF2C, TCN2, HFE, PIWIL1, SOSTDC1, ZNF596, ERAP2, AKR1C2, KCTD14, IRF7, GDA, CCND2,
CTSH, TCIM, TMEM125, IVL, MPZL2, MISP, CRABP2, COL17A1, ING1, MTAP, FGFBP1, LY6D, IFIT2, STYK1, TACSTD2, RSAD2, ALDH3A2, ALCAM, BCL11B, MAL2, VSNL1, KLK6, LPAR1, CCRL2, LCK,
ZNF280A, KLK11, FBXO7, ADCY4, ADGRF1, PLCD3, IDO1, XYLT1, C6orf47, HOXC11, PPP2R2C, BAG6, GABRP, FES, SCAND3, LAD1, DTX4, PLAGL1, AKR1C3, ADIRF, H2BC4, TGFBR3, SLFN5, INHBE, OVOL2,
TSPAN15, NLRP3, CACNB3, SELENOP, CPPED1, IL1A, SLC16A2, XKR5, PRSS8, TRIM16, TSPAN11, BCL2L1, BORA, LYPD1, DUSP10, IFI44, ISLR, GAST, EPN3, A2ML1, SCGB3A1, CXCL5, CDH15, KCNJ2, KYNU,
ITGB4, MAP3K14, PTN, EHF, CFAP251, ITGB2, IL1RN, FFAR4, OTOP2, CYP4F3, SPECC1, CXCL11, EPS8L3, GNGT2, ONECUT2, LRRC32, ATF6B, FZD4, KCNK1, HSD11B1, VEGFC, AP3B2, NKX6-1, HSD17B8, VSTM5,
ALS2CL, FLRT2, CXXC1, INPP1, PCDH9, TTC39B, HACD4, ID1, PRAME, MYH14, ADM2, ZNF513, SOX21, RENBP, NINJ2, SORBS2, SHROOM4, NIPAL4, FZD8, KRT14, PCLO, NMNAT2, C1orf115, CXorf49B, ALDH1L1,
SPNS2, IFI44L, MBOAT1, PCDH20, LAMP1, TJP3, NIBAN1, RAB25, HEPHL1, PDZK1IP1, BIRC3, C6orf15, ZFP3, WNT10A, PRSS22, TOGARAM2, ZBED2, OLIG2, ZBP1, MFAP5, ADTRP, LCN2, KDF1, NCF2, NHERF1,
HES2, RGS9BP, REXO2, KRT5, SLC44A2, SYTL3, KISS1, DRGX, TSPAN13, SLC1A4, PRR16, PMP22, TSPAN2, MKX, CLDN7, LY6K, PPFIBP2, TPD52L1, MFAP2, PSD4, FARP1, CARD18, P2RY2, H2BC5, ALX1,
EVI2A, KCNE3, SPATA18, S100A14, HAND1, GSDMC, IRF6, MX1, PTPRR, MOCS1, LGALS9, TRHDE, RET, AKR1C1, HTR1D, TBC1D2, CAV2, CHGB, SLC37A1, KRT17, PTPN6, SMOC2, SPON2, SUSD5, ASNS,
ITGA9, CYP27C1, ELAC1, CD180, HSPA1A, OSCAR, RIPOR2, RGMA, KLF5, FUT3, CAMK2N1, MUCL3, PRKCG, VAV1, COL8A1, ZNF785, FBXO39, OAS2, CFB, CMPK2, ADGRL3, SELL, STS, SH2D1B, GPX3,
SLCO1B3-SLCO1B7, B2M, LGR6, TMEM50B, COX6B2, GUCY1B1, C16orf54, GTF2H4, GLT8D2, BSPRY, DBNDD2, ZBTB46, BATF2, SLAIN1, CDH23, PROM2, LTB, AGPAT1, ACVRL1, NDUFC2-KCTD14, MDGA1, TENM4, GJB5, MYEOV, NSG1,
INSYN1, TRIM26, TMEM163, CAV1, FBLN5, SLC13A3, DLC1, MMP14, EZR, GRHL2, SERPING1, UPK2, CES1, KLHDC7B, JPH2, SLFN13, DCLRE1C, IRF9, CDPF1, ALPG, LMO2, BTBD6, FOXE1, EDNRA, WARS1,
FBXO6, PTAFR, EPSTI1, BICDL2, TGFBI, PTK6, NECTIN3, SPATA9, XAF1, CXCL3, PLA2R1, MZT1, PDE2A, MXRA8, GHR, NEURL1, EDAR, PMEL, SULF1, AGR2, CXCL1, ZNF572, C9orf152, NKX2-5, FGF19,
GNA15, CCDC69, HCLS1, STX11, PDGFA, ZNF423, F5, ALDH3B1, NAXD, DDX60L, GLRB, MAB21L4, CAVIN2, ADAMTS17, TPK1, TNNI3, DHRS9, SPRR2A, TMEM171, DAAM2, KRABD1, IL1B, MSLN, STC2, PDE1B,
ARHGEF37, GJB3, STING1, TOX2, PBX2, PCDHA12, LYZ, PCDHA11, JDP2, SLC44A5, IFIH1, DOC2B, CALB1, DCLK1, MEAK7, H3C7, ACE, PEAR1, H2BC12, DNAH3, TRIOBP, KLK10, GPR39, RAB39B, HAND2,
ZNF287, RNASE1, CHSY3, PLB1, HDAC9, ALOX5, GPR132, EDA2R, USP51, TRPC4, LGALS9C, ID3, ERG, SLC52A3, MARCHF4, PADI3, DDIT4L, TNNT2, MMP13, LOXL1, FSTL5, NPRL3, DHX58, TINCR, FUT1,
LPAR5, VANGL2, PERP, DUSP4, MMACHC, KIAA0040, FGR, ADAMTS1, PADI1, IFI27, DRAXIN, APOBEC3G, MMEL1, SLC7A3, FMOD, FYB1, ARAP3, MMP12, PKIA, FLII, CRNN, KIF1A, GPR68, TCF19, DNAI3,
SERPINA3, RHOD, HOXB13, PLXNA2, SOD3, CXCL10, SMAD4, DGKA, SLC12A3, RTP4, THNSL2, RGPD1, CTSS, TSPAN12, IFIT1, IGFL1, HSD3B7, CD82, ERP27, FZR1, RAB37, MALL, GOLT1A, PIK3CG, POTEI,
RIGI, PCDHB3, JAM3, TTC9, ST6GALNAC1, KRT4, RBM11, ALDH3A1, SERPINB5, ASAH1, TCN1, APCDD1, PHETA2, LAMB3, CHAC1, ESR2, NECTIN4, ZNF804A, MGLL, TUBB, KLHDC7A, MICB, MMP28, ANXA8L1, TC2N,
COXFA4L3, H2AC6, SERPINB2, CDKL2, ST14, TNF, TTC22, S100A9, WNT16, BUB1B-PAK6, ITM2B, LYPD2, SDC1, BDNF, SCN2A, ST6GALNAC3, UGT8, PCDH18, CXCL8, SARM1, MX2, VSTM2L, SLCO1B1, RALB, POU2AF3,
ZNF415, MFAP3L, ESRP1, SEC16B, RNF217, TNFSF9, ARHGAP30, ADAM28, NXPH2, ARMCX2, ADAM8, SOX5

Gene list: GSE202434,GSE202438 10 V 14 TALAZOPARIB HUMAN
Study: GSE202434, GSE202438
